# Tirabrutinib (hydrochloride)_C-33 A

Organism: Homo sapiens
Source: Harmonizome dataset Tahoe Therapeutics Tahoe 100M Perturbation Atlas
Set type: drug perturbation
Association: gene-drug perturbation associations by differential expression of gene following drug perturbation
Measurement: gene expression by RNA-seq

Tirabrutinib (hydrochloride) perturbation in C-33 A cell line (Tahoe Therapeutics)

Increased expression (100):
EEF2 GBE1 HSP90AB1 NR4A3 RPS4X HSP90AA1 RBPJ SLC2A3 PABPC1 HNRNPU RPS6 EIF3A ZNF638 EGLN1 PTMA P4HA1 YWHAZ MLLT10 GNAS DST RPLP1 AKAP12 NAP1L1 KMT2C SYAP1
DNAJA1 SRRM1 NR2F1 TPM3 PRRC2C FN1 RPL23 DNAJC5 TTC3 MATR3 PARD3 NAMPT SETD5 IMMP2L BPTF NUCKS1 NPM1 SRSF11 SCD PDIA6 CSDE1 FXR1 RPL11 TAOK1 ZNF292
ESYT2 ANKRD36 MACF1 QKI RPS12 GPBP1 NFIB RAD51B EEF1G RPS11 DOCK7 WWC2 HNRNPA1 CANX RSL1D1 ATP5F1A BMPR2 NBEAL1 TAF15 HNRNPR EZR RSRC2 MAP1LC3B PTK2 APP
RPS17 LUC7L3 BHLHE40 USP34 CALU PNN RLF ACACA MINDY2 HNRNPA2B1 HSPA8 RPL19 MED13L GOLGA4 YBX1 EIF4A2 NEBL HSPA9 G3BP2 PAFAH1B1 HNRNPH3 AHI1 USP15 RPS8 DSCAM

Decreased expression (100):
- SLIT2 (slit guidance ligand 2)
- GAPDH (glyceraldehyde-3-phosphate dehydrogenase)
- APBB2 (amyloid beta precursor protein binding family B member 2)
- SHROOM3 (shroom family member 3)
- COL5A2 (collagen type V alpha 2 chain)
- TOX (thymocyte selection associated high mobility group box)
- SEMA3D (semaphorin 3D)
- VCL (vinculin)
- STAT1 (signal transducer and activator of transcription 1)
- ZNF644 (zinc finger protein 644)
- GAB2 (GRB2 associated binding protein 2)
- NR5A2 (nuclear receptor subfamily 5 group A member 2)
- CACNB4 (calcium voltage-gated channel auxiliary subunit beta 4)
- IFI6 (interferon alpha inducible protein 6)
- ADGRG6 (adhesion G protein-coupled receptor G6)
- RAPGEF2 (Rap guanine nucleotide exchange factor 2)
- PRRC2B (proline rich coiled-coil 2B)
- MCTP1 (multiple C2 and transmembrane domain containing 1)
- WLS (Wnt ligand secretion mediator)
- CAPZB (capping actin protein of muscle Z-line subunit beta)
- CELF2 (CUGBP Elav-like family member 2)
- NRG1 (neuregulin 1)
- GPR137B (G protein-coupled receptor 137B)
- HMGA1 (high mobility group AT-hook 1)
- RIGI (RNA sensor RIG-I)
- XRCC5 (X-ray repair cross complementing 5)
- PTTG1IP (PTTG1 interacting protein)
- PHLPP1 (PH domain and leucine rich repeat protein phosphatase 1)
- MLIP (muscular LMNA interacting protein)
- ATP9A (ATPase phospholipid transporting 9A)
- TENT4A (terminal nucleotidyltransferase 4A)
- CTNND1 (catenin delta 1)
- RABGAP1L (RAB GTPase activating protein 1 like)
- SEMA3C (semaphorin 3C)
- ASAP1 (ArfGAP with SH3 domain, ankyrin repeat and PH domain 1)
- HS2ST1 (heparan sulfate 2-O-sulfotransferase 1)
- UBE3C (ubiquitin protein ligase E3C)
- CTNNA2 (catenin alpha 2)
- HMGB1 (high mobility group box 1)
- ADARB1 (adenosine deaminase RNA specific B1)
- MAP3K14 (mitogen-activated protein kinase kinase kinase 14)
- NOC3L (NOC3 like DNA replication regulator)
- RAP1B (RAP1B, member of RAS oncogene family)
- ITSN1 (intersectin 1)
- KIAA1328 (KIAA1328)
- TAS2R14 (taste 2 receptor member 14)
- PIK3C2A (phosphatidylinositol-4-phosphate 3-kinase catalytic subunit type 2 alpha)
- BLTP2 (bridge-like lipid transfer protein family member 2)
- AFG2A (AAA ATPase AFG2A)
- ZFP36L1 (ZFP36 like 1 zinc finger CCCH-type)
- PTPN14 (protein tyrosine phosphatase non-receptor type 14)
- MTAP (methylthioadenosine phosphorylase)
- RNGTT (RNA guanylyltransferase and 5'-phosphatase)
- RABGAP1 (RAB GTPase activating protein 1)
- LIMS1 (LIM zinc finger domain containing 1)
- NF1 (neurofibromin 1)
- PDSS2 (decaprenyl diphosphate synthase subunit 2)
- RNF19A (ring finger protein 19A, RBR E3 ubiquitin protein ligase)
- POLR2A (RNA polymerase II subunit A)
- NBAS (NBAS subunit of NRZ tethering complex)
- SOX5 (SRY-box transcription factor 5)
- FBXO34 (F-box protein 34)
- PDE4D (phosphodiesterase 4D)
- IQCB1 (IQ motif containing B1)
- KCNH7 (potassium voltage-gated channel subfamily H member 7)
- ZDHHC3 (zDHHC palmitoyltransferase 3)
- CHST11 (carbohydrate sulfotransferase 11)
- METTL16 (methyltransferase 16, RNA N6-adenosine)
- CDC27 (cell division cycle 27)
- HS6ST2 (heparan sulfate 6-O-sulfotransferase 2)
- SYNE1 (spectrin repeat containing nuclear envelope protein 1)
- ZFX (zinc finger protein X-linked)
- DMTF1 (cyclin D binding myb like transcription factor 1)
- DIPK2A (divergent protein kinase domain 2A)
- NTN1 (netrin 1)
- SALL4 (spalt like transcription factor 4)
- BUB1B (BUB1 mitotic checkpoint serine/threonine kinase B)
- EWSR1 (EWS RNA binding protein 1)
- SETX (senataxin)
- AGTPBP1 (ATP/GTP binding carboxypeptidase 1)
- ANKRD33B (ankyrin repeat domain 33B)
- EGR1 (early growth response 1)
- MICU2 (mitochondrial calcium uptake 2)
- RBFOX2 (RNA binding fox-1 homolog 2)
- CACHD1 (cache domain containing 1)
- MON2 (MON2 regulator of endosome-to-Golgi trafficking)
- FAM169A (family with sequence similarity 169 member A)
- ZNFX1 (zinc finger NFX1-type containing 1)
- NFE2L2 (NFE2 like bZIP transcription factor 2)
- NR2C1 (nuclear receptor subfamily 2 group C member 1)
- FBXW7 (F-box and WD repeat domain containing 7)
- GCLC (glutamate-cysteine ligase catalytic subunit)
- WDR75 (WD repeat domain 75)
- CENPE (centromere protein E)
- FGFR1 (fibroblast growth factor receptor 1)
- LOC112694756 (uncharaterized LOC112694756)
- ABI2 (abl interactor 2)
- TPST1 (tyrosylprotein sulfotransferase 1)
- FERMT2 (FERM domain containing kindlin 2)
- DSTYK (dual serine/threonine and tyrosine protein kinase)
